CRCGN015_MCF10A_48H:A24
Homo sapiens, Harmonizome dataset Carcinogenome Chemical Perturbation Carcinogenicity Signatures

(4-chloro-2-methylphenoxy)acetic acid 11.84 um perturbation at 48 h in MCF10A (Carcinogenome)

Set type: small molecule perturbation
Association: gene-small molecule perturbation associations by differential expression of gene following small molecule perturbation
Measurement: gene expression by L1000 assay

Increased expression (7):
MAP7 ST3GAL5 KIF5C GDPD5 PIK3C2B DDX42 KCNK5

Decreased expression (9):
- HSPA8 (heat shock protein family A (Hsp70) member 8)
- HACD3 (3-hydroxyacyl-CoA dehydratase 3)
- VPS28 (VPS28 subunit of ESCRT-I)
- CCNB2 (cyclin B2)
- CREG1 (cellular repressor of E1A stimulated genes 1)
- ZNF274 (zinc finger protein 274)
- TM9SF3 (transmembrane 9 superfamily member 3)
- ANXA3 (annexin A3)
- LRRC8E (leucine rich repeat containing 8 VRAC subunit E)
